# CPC006 A673 6H-bibr1532-80.0

Organism: Homo sapiens
Source: Enrichr library LINCS L1000 Chem Pert
Set type: genes differentially expressed after treatment with a drug or compound
Resource: https://clue.io/

Up-regulated or higher (111):
NAXD EVA1B LHCGR C11orf71 CBFA2T2 INVS MAP4K5 DSG2 DECR2 BMP10 IGHM PNP ARPC2 PODNL1 KDM4C KLHL26 HLA-DRA RAB11FIP2 DNAI2 CEP97 ARHGAP28 ITCH C1orf159 DR1 NVL
CARTPT TNK2 EI24 CEBPD CLDN15 PNOC LOC100508797 CCHCR1 ATP6V0A1 FRMPD1 CPN2 BLOC1S1 RNF34 COPZ2 CYP51A1 EP400 CEP76 DYNC1LI2 ULK2 BATF FN1 NUP214 DDB1 NEU2 APOE
CCDC144A RAD50 NQO2 RASGRF1 HEBP1 NALF2 EDA2R MMP1 MELK IDUA CETN2 PLS1 C6orf120 HIGD2A CDC40 TM9SF2 HIGD1B ANKRA2 HADH PPP1R9A ITGB3 KANSL1L DCAF11 CHRNA3 DHRS12
LINC00574 ZNF148 HLF SLC29A1 DMWD HSPH1 KCTD5 C1orf35 TFAP2A APBA1 EPS15 HLTF TAF1A BCL7C HAVCR1 COPB2 AURKA FBXL12 IL16 COL11A2 CXCR6 GHR ITGA10 CCNB1 DPM2
CACYBP CCND2 AKR1C3 ARIH1 CA12 NOTCH1 ACTN2 CHRDL1 ADH5 CCNA2 CACNA1D

Down-regulated or lower (58):
CX3CR1, AHI1, FAM13B, KLHDC8A, DAP, SLC35A1, ZSCAN16, APPBP2, FHL2, FAM149B1, COG7, FOXN2, POU4F2, DEFB1, TCF20, WASHC3, MTCL1, TSPAN3, EGFR, MYLK, SNHG20, LPGAT1, ZYX, ASAH1, TRIB1,
CRHR2, EIF2B3, PGM5, MYO10, COCH, MCTP1, MIS18A, CMKLR1, MRPL19, METRN, EXOSC2, RENBP, YWHAB, ARHGDIA, CRHR1, ZSCAN12, GART, RSU1, ADCY9, FAM153A, GTF3C2, LMX1B, HOXB9, ASIC2, FAM234B,
SH3BP5, FLOT1, GNA15, TEAD3, DNAJA3, MVP, TBC1D9B, CAMSAP2
